# Protein Casp8Ap2 Improvement G0 GSE143808 1

Organism: Homo sapiens
Source: Enrichr library RNAseq Automatic GEO Signatures Human
Set type: genes differentially expressed between conditions of a GEO RNA-seq study

Up-regulated or higher (250):
A1BG, ACAP3, ADAMTS13, ADARB1, ADGRB3, ADGRE5, ADSS1, AHRR, ALDH1L2, ALDH3B1, ALG1L1P, ALS2CL, ANKRD13D, AP1G2, APLP1, ARFGAP1, ARHGEF6, ARK2C, ARL16, ASIC3, ATG16L2, ATG2A, ATXN7L2, BCHE, BCR,
BRSK2, BTAF1, BTN3A3, CABYR, CASKIN2, CCDC137, CCDC162P, CCDC40, CCL20, CDH10, CDX2, CEP170B, CHCHD10, CHD5, CHKB-CPT1B, CHRD, CLU, CNPY1, CNTNAP1, COASY, COG1, COL1A1, CPT1B, DBF4B, DCLK2,
DCXR, DDB2, DENND2B, DGCR6, DGKQ, DHX58, DNAH10, DNASE1L1, DUS1L, EME1, ENOSF1, EP400P1, ESRRA, EVL, FAM167A, FAM43B, FAN1, FBXO6, GDPD5, GGA3, GGT1, GJB7, GOLGA3, GOLGA8A, GOLGA8B,
GSTZ1, H1-2, H2AC11, H2AC6, H2BC11, H2BC12, H2BC12L, H2BC18, H2BC19P, H2BC20P, H2BC4, H2BC5, H3C14, H3C15, H3C6, H4C14, H4C15, H4C8, H4C9, HDAC10, HELZ2, HEXD, HGS, HIP1R, HMX3,
HSD17B1, HTATIP2, HTR2C, IFI35, IFITM1, IFITM3, IL10RB, INPP5J, IRAK1, JMJD7-PLA2G4B, KAT2A, KHNYN, KLHL41, LBX2, LETMD1, LMTK1, LPCAT4, LRFN4, LRRC75B, LRRTM4, MAP3K10, MAPK11, MAPK8IP3, MARCHF9, MDK,
METTL23, MICAL1, MIDEAS, MLXIPL, MNX1, MOB3C, MRC2, MRPL38, MSI1, MTA1, MUS81, MXRA7, MYO15B, NAALAD2, NAT9, NCOR2, NEFL, NFATC2, NFATC4, NMNAT2, NR4A1, OGFRL1, OPRL1, OR1C1, OR2W3,
OSBPL7, OXLD1, P3H4, PACS2, PAK6, PAN2, PAX1, PCID2, PCSK7, PDZD4, PGGHG, PGPEP1, PI15, PITPNM1, PKD1, PKD1P1, PKD1P6, PKNOX2, PLCD3, PLEKHM1, PLXNB1, POU6F2, PPFIA2, PPIL2, PTGES3L-AARSD1,
PTGFR, QPRT, R3HDM2, RAB39B, RAD9A, RARG, RELA, RELT, REPIN1, RFNG, RGS9, RHBDF1, RNF122, RNF152, RNF157, RP11-1212A22.1, RP11-288H12.3, RP11-419C5.2, RP11-958N24.2, RPS6KL1, RPTOR, RRP7BP, RSAD1, SAMD14, SCARF2,
SCART1, SEC14L1, SELENBP1, SEMA3B, SH3BP2, SIGIRR, SLC16A7, SLC26A11, SLC29A2, SLC43A1, SLC67A1, SOCS2, SP140L, SPINK5, STIM1, SYCP2, TAB1, TBC1D16, TEX19, THAP7, TICAM1, TMC6, TMEM101, TMEM120B, TMEM175,
TMPRSS15, TMUB1, TNS2, TOP3B, TPCN1, TRAF3, TRAF3IP2, TRBC1, TRBC2, TRHDE, TRIB1, TRIM65, TSSC2, TUBG2, WDR27, XCL1, ZFYVE19, ZNF385A, ZNF467, ZNF496, ZNF511-PRAP1, ZNF581, ZNF652, ZNF672, ZSWIM8

Down-regulated or lower (250):
AC074141.3, ACTL6A, ADAM12, ADAMTS16, ADM2, AGPAT5, ALG10B, ANP32E, AP1S2, ARHGEF5, ARLN, ARSB, ASB11, ASNSP1, ATAD2, ATAT1, ATP6V1C1, BCOR, BMPER, BNIP3L, C1QBP, C1RL, CA5B, CACNG8, CALM2,
CAV1, CD24, CDH20, CDH4, CDO1, CEP15, CHMP2B, CHN2, CHST8, CLN8, CMTM6, CNKSR2, CNNM1, COL2A1, COX20, CRBN, CREG1, CRNKL1, CSGALNACT1, CTC-359D24.3, CTD-2666L21.1, CTSZ, CXCR4, DAB1, DDX3X,
DDX47, DNER, DRAXIN, ECHDC3, EIF1AX, EIF2S3, ERICH1, FAAH2, FAM163A, FAM221A, FBXO25, FKBP5, FOXA2, FUNDC1, FZD10, FZD6, GALC, GATM, GBE1, GDAP1, GGH, GNAO1, GPD2, GSTM4, GSTP1,
H2AC20, H2AJ, HLA-DPB1, HNRNPR, HOPX, HS6ST2, HSBP1L1, HSPB1, IFT52, IFT56, IGFBP4, INA, IPO5P1, IQCB1, IRF6, IRX2-DT, ITGA9, KBTBD11, KDM6A, KIF6, LAMC3, LCP1, LMNB1, LPL, LRRC34,
LRRCC1, LSAMP, LXN, LZTFL1, MAGEH1, MAGOHB, MCM2, MCPH1, MED14, MLLT11, MRPS35, MTCL3, MYADM, MYO1D, NAPRT, NCBP1, NEFM, NIPAL2, NMNAT3, NPTX2, NRG1, NT5E, NTN1, NTRK3, NUDCD1,
NUP62, NXPH2, OCIAD2, ONECUT3, OR2B4P, OXCT1, PAPPA, PAX7, PCDH19, PIEZO2, PLP2, PLPPR3, PLXNA4, PPP1CB, PRKCG, PRRX1, PSMC2, PUDP, RAB9A, RBBP7, RBL1, RBM47, RELN, RGS7, RHOU,
RP11-15H20.8, RPA1, RPAP3, RPE, RRM2, RYR2, SEPTIN7, SFRP1, SH2D4A, SLC25A13, SLC2A1, SLC2A3, SLC6A11, SMARCC1, SMC1A, SOX11, SPDL1, SPIN3, SPINT1, SPINT2, STAG1, STS, STUM, SULT1A1, SV2A,
SYAP1, TAL1, TDRD5, THADA, TMCO4, TOMM34, TOP1, TSNAX, TSPAN11, USP9X, UTP25, VAMP8, VAT1L, VAV3, VPS35, XRN2, XYLT1, YWHAB, YWHAE, ZFP14, ZFP28, ZFX, ZIK1, ZMAT4, ZNF100,
ZNF160, ZNF20, ZNF229, ZNF253, ZNF254, ZNF256, ZNF320, ZNF331, ZNF345, ZNF43, ZNF433, ZNF44, ZNF470, ZNF480, ZNF493, ZNF506, ZNF525, ZNF542P, ZNF568, ZNF569, ZNF570, ZNF577, ZNF594, ZNF607, ZNF625,
ZNF625-ZNF20, ZNF649, ZNF675, ZNF677, ZNF682, ZNF700, ZNF708, ZNF718, ZNF724, ZNF726, ZNF736, ZNF738, ZNF761, ZNF790, ZNF813, ZNF829, ZNF83, ZNF836, ZNF841, ZNF845, ZNF85, ZNF879, ZNF883, ZP3, ZSCAN18

Study: GSE143808
